Organism: Homo sapiens
Source: Enrichr library RNAseq Automatic GEO Signatures Human
Set type: genes differentially expressed between conditions of a GEO RNA-seq study

Up-regulated or higher (250):
ABHD17A, AIRIM, AKAP17A, AKR1A1, ALG3, ALKBH2, ANKRD30BL, ANKRD9, APEX2, ARFIP2, ARL6IP1, ARPC5, ASB6, ASNSD1, ASPNAT, ATP5F1C, ATP6V0B, ATP6V1F, B3GNT5, BAG1, BRD2, BRIX1, BRK1, BRPF1, C12orf57,
C1orf35, C6orf62, C9orf78, CACYBP, CALM1, CALM2, CAMLG, CARHSP1, CASP2, CCDC117, CCL16, CCNE1, CDC37, CDCA5, CDK2, CDT1, CENPQ, CHMP1B, CIC, CIMIP2A, CLTB, COMMD4, COPRS, COX6B1, CSKMT,
CYB561A3, CYP3A43, DBR1, DDT, DDX51, DDX56, DHFR, DNAJA1, DNAJB1, DNAJC9, DSN1, EFHD2, EIF1AD, EIF4E2, EIF5A, ESCO2, FABP5, FAM32A, FAM43A, FAM53C, FASTKD4, FBL, FBXO5, FEM1A, FEN1,
FKBP4, FOSB, FOXC1, FSD2, FTL, GABARAP, GATA2, GINS4, GLRX5, GNPDA1, GNRHR2, GRPEL1, GUK1, HBEGF, HES6, HEXIM1, HHEX, HMGB1, HMGB1P5, HMGB3, HMGN2, HOXC9, HSBP1, HSPA1B, HSPE1,
IER5, IER5L, IMP3, IMP4, IRGQ, JKAMP, JOSD1, JUN, KIAA1143, KMT2B, LHX6, LSM3, MAFG, MARCKSL1, MED31, MESD, MRM2, MRM3, MRNIP, MRPL44, MRPS11, MRPS12, MRPS17, MSL1, MT-ATP6,
MT-CO1, MT-CO2, MT-CO3, MT-CYB, MT-ND1, MT-ND2, MT-ND4, MT-ND4L, MT-ND6, MTATP6P1, MTCH1, MTCO3P22, MTND1P23, MTND2P28, MTND4P24, MTRES1, MTRNR2L10, MTRNR2L11, MTRNR2L4, MXD3, NAA10, NANOS1, NDUFA6, NDUFS3, NEFH,
NENF, NFKBIB, NOAZFP, NR4A2, NUDC, OGFR, ORC6, OSER1, P2RX5-TAX1BP3, PAQR4, PAXBP1, PCLAF, PHF5A, PHLDA2, PIGL, PLPP5, PNP, POFUT4, POLE3, POLR2L, POLR3G, PPIF, PSMC3IP, RANBP1, RFLNB,
RGS16, RP11-228M15.1, RPL18, RPL23, RPL26, RPL28, RPL29, RPL7A, RPS10, RPS15, RPS17, RPS21, RPS27, RPS29, RPS3A, RPS5, RPSA, RPUSD3, RRM2, RSRP1, SAP18, SAT1, SCAMP4, SCUBE3, SDF2,
SELENOK, SELENOW, SF3A3, SH2B1, SHOX2, SHROOM1, SIK1, SLC39A1, SLC6A8, SLFN12, SNRNP25, SNRPD2, SPG7, SRRT, STAB1, STMN1, SULT1A3, SURF6, TADA2B, TAF13, TAF7, TBCC, TCEAL9, TFAM, THOC3,
TIMM17A, TMED9, TMEM97, TOMM22, TOMM5, TRIM52, TSEN34, TSPYL2, TSPYL4, TUBA1B, TUBA1C, TUBA4A, UBA52, UBE2A, UTP3, VAMP3, WASH6P, WNK4, WNT3, YWHAH, ZBTB39, ZFAND5, ZMAT2, ZNF101, ZNF490

Down-regulated or lower (250):
BMPR2 EIF4G3 TAX1BP1 RAD50 DHTKD1 CAP2 SLF1 SIL1 SYNPO2 USP48 UBR2 PPFIBP1 CDC42BPB PIK3CD GLB1 CD36 PAM PPP1R9A BRD4 SEC63 TTC39B ECE1 FBN1 APP CKAP5
TXNIP TTC17 HGF PTPRC GALNT2 ALDH1L2 SEMA3A TYW1 HSPA5 CDC73 GALNT1 ZNF827 APLP2 HS2ST1 PIK3CA EPRS1 TJP1 SPPL2A TAF15 PSD3 PCM1 ANKHD1 SLC7A11 BAZ2B ATP2B1
CLSTN1 NCOR1 MYO6 SRGAP2B MMP16 ABCB1 FAM171B TLK2 HYOU1 TM9SF2 STRBP RP11-110J1.2 PKP4 SEMA3D KRCC1 USP9X NIBAN1 ETV1 OSBPL9 CLDN16 MYO18A IGF2R CRISPLD1 MUC15 LRPPRC
ZFHX3 TRPS1 ISL1 LARS1 ATXN10 LRRN3 STAG1 SEZ6L2 PREPL PDIA4 JARID2 GRB10 DSG2 ATP11B AFDN ENAH QSOX1 TRIP12 ITGB1P1 MID1 DNAJC1 POSTN MYOF SSX2IP H2AC8
ZFAND3 SEMA3E NCOA3 UACA ADGRG6 SCN9A PARN MAN2A1 LRRTM4 EMP1 CWC27 PRCP EYA4 NEMF THOC2 SLIT2 USP40 CAVIN2 DNASE2 CLDN1 ABI2 BCAT1 RSF1 SCYL2 GOLGA4
PTK2 GNAQ TCEA1P2 DCAF6 NEK1 IGF2BP2 EVI5 XXYLT1 MEF2C NFIX GJA1 HOMER1 ADAMTS3 FILIP1 CLASP2 MIA2 DDR2 USP14 SETD6 ZEB1 GXYLT1 TCF4 IAH1 SPRY1 RNF216
TMEM8B DNAJC13 ROCK1 RAB3GAP2 CCPG1 CCDC47 PCDH7 DHX36 WNK1 NME7 PSAP ATF6 HSP90B1 SMAP1 BBX ERBIN METTL15 MLLT10 WWC1 USP53 CDK19 CNNM2 GFPT1 ANKRD1 MARCHF6
TRIM2 CLGN FGF2 ITSN1 ACSL3 CDH2 PKN2 RPS6KC1 SEL1L KAT6B AP2B1 HLTF FOXN3 CLTC ANKRD11 AC013461.1 CREBBP COL5A2 AP2A2 TBL1X TAOK3 SYNCRIP LRP6 AARD AAK1
NFIB SRGAP2C CENPE MMP3 MTREX GLG1 TBL1XR1 PHF20 MYO1B DYM PARD3 SRPK2 CNTLN MED13L TRIM44 G2E3 HOXB8 MPDZ AARS1 PPP2R5E ARHGAP35 DUSP6 MAP4K4 ATP1B1 CTNNA1
NRG1 GARS1 SMARCA1 ARFGEF1 ITGB1 RPS6KA3 SIM1 MAP1B ACAD11 AKNA PRR11 H1-2 CPD ZMAT1 SLC38A1 ALCAM GSK3B CFH TEAD1 TOX LAMC1 SLC38A2 LMAN1 ATP9A P4HA1

Set: Understand Fda Atp7B Igrov-Cp20 GSE134029 4
Study: GSE134029
